Organism: Homo sapiens
Source: Enrichr library Proteomics Drug Atlas 2023
Set type: proteins whose abundance changes after treatment with a compound
Resource: https://www.nature.com/articles/s41587-022-01539-0

Up-regulated or higher (145):
- ABCC5 (ATP binding cassette subfamily C member 5)
- ACD (ACD shelterin complex subunit and telomerase recruitment factor)
- ADGRF1 (adhesion G protein-coupled receptor F1)
- AKAP6 (A-kinase anchoring protein 6)
- ALDH1A2 (aldehyde dehydrogenase 1 family member A2)
- ALDH1A3 (aldehyde dehydrogenase 1 family member A3)
- AMOT (angiomotin)
- AMOTL1 (angiomotin like 1)
- AMOTL2 (angiomotin like 2)
- ANAPC11 (anaphase promoting complex subunit 11)
- ANKRD10 (ankyrin repeat domain 10)
- ATP9A (ATPase phospholipid transporting 9A)
- AXIN1 (axin 1)
- BCOR (BCL6 corepressor)
- BHLHE40 (basic helix-loop-helix family member e40)
- BLZF1 (basic leucine zipper nuclear factor 1)
- CASC3 (CASC3 exon junction complex subunit)
- CCDC57 (coiled-coil domain containing 57)
- CCDC97 (coiled-coil domain containing 97)
- CD58 (CD58 molecule)
- CDC37L1 (cell division cycle 37 like 1, HSP90 cochaperone)
- CHST15 (carbohydrate sulfotransferase 15)
- COA4 (cytochrome c oxidase assembly factor 4 homolog)
- COL17A1 (collagen type XVII alpha 1 chain)
- COMMD8 (COMM domain containing 8)
- COQ5 (coenzyme Q5, methyltransferase)
- CORO2B (coronin 2B)
- CREG1 (cellular repressor of E1A stimulated genes 1)
- CTNND2 (catenin delta 2)
- CTTN (cortactin)
- CUX1 (cut like homeobox 1)
- DGKD (diacylglycerol kinase delta)
- DHRS3 (dehydrogenase/reductase 3)
- DNAJC5 (DnaJ heat shock protein family (Hsp40) member C5)
- DPY19L2 (dpy-19 like 2)
- DSC2 (desmocollin 2)
- DTX3L (deltex E3 ubiquitin ligase 3L)
- DUSP4 (dual specificity phosphatase 4)
- EFNB2 (ephrin B2)
- EPB41L1 (erythrocyte membrane protein band 4.1 like 1)
- EREG (epiregulin)
- ERRFI1 (ERBB receptor feedback inhibitor 1)
- ETV5 (ETS variant transcription factor 5)
- FLII (FLII actin remodeling protein)
- FOSL1 (FOS like 1, AP-1 transcription factor subunit)
- FRRS1 (ferric chelate reductase 1)
- GATC (glutamyl-tRNA amidotransferase subunit C)
- GCH1 (GTP cyclohydrolase 1)
- GDA (guanine deaminase)
- GLCCI1 (glucocorticoid induced 1)
- GLI2 (GLI family zinc finger 2)
- GPAT3 (glycerol-3-phosphate acyltransferase 3)
- GREB1 (growth regulating estrogen receptor binding 1)
- HAS3 (hyaluronan synthase 3)
- HMGB2 (high mobility group box 2)
- HPCAL1 (hippocalcin like 1)
- HS6ST1 (heparan sulfate 6-O-sulfotransferase 1)
- ICMT (isoprenylcysteine carboxyl methyltransferase)
- ID1 (inhibitor of DNA binding 1)
- IDH3G (isocitrate dehydrogenase (NAD(+)) 3 non-catalytic subunit gamma)
- IL27RA (interleukin 27 receptor subunit alpha)
- IRF2BPL (interferon regulatory factor 2 binding protein like)
- ITGA2 (integrin subunit alpha 2)
- JAK2 (Janus kinase 2)
- JOSD1 (Josephin domain containing 1)
- JUNB (JunB proto-oncogene, AP-1 transcription factor subunit)
- KIF1B (kinesin family member 1B)
- KLF2 (KLF transcription factor 2)
- LACC1 (laccase domain multifunctional purine nucleosidase 1)
- LAMA3 (laminin subunit alpha 3)
- LAMC2 (laminin subunit gamma 2)
- LGALSL (galectin like)
- LIPH (lipase H)
- LTBP3 (latent transforming growth factor beta binding protein 3)
- MAGEA6 (MAGE family member A6)
- MAP3K9 (mitogen-activated protein kinase kinase kinase 9)
- MEAK7 (MTOR associated protein MEAK7)
- MED12L (mediator complex subunit 12L)
- MPDZ (multiple PDZ domain crumbs cell polarity complex component)
- MT2A (metallothionein 2A)
- NAPB (NSF attachment protein beta)
- NDUFAB1 (NADH:ubiquinone oxidoreductase subunit AB1)
- NFU1 (NFU1 iron-sulfur cluster scaffold)
- NRP1 (neuropilin 1)
- NT5E (5'-nucleotidase ecto)
- NTSR1 (neurotensin receptor 1)
- OSTM1 (osteoclastogenesis associated transmembrane protein 1)
- OTUB2 (OTU deubiquitinase, ubiquitin aldehyde binding 2)
- PAFAH1B2 (platelet activating factor acetylhydrolase 1b catalytic subunit 2)
- PCLO (piccolo presynaptic cytomatrix protein)
- PIP4P2 (phosphatidylinositol-4,5-bisphosphate 4-phosphatase 2)
- PLA2G12A (phospholipase A2 group XIIA)
- PLAU (plasminogen activator, urokinase)
- PLAUR (plasminogen activator, urokinase receptor)
- PNPLA6 (patatin like domain 6, lysophospholipase)
- PNPO (pyridoxamine 5'-phosphate oxidase)
- PPIE (peptidylprolyl isomerase E)
- PPP4R4 (protein phosphatase 4 regulatory subunit 4)
- PRAG1 (PEAK1 related, kinase-activating pseudokinase 1)
- PYGM (glycogen phosphorylase, muscle associated)
- RAB26 (RAB26, member RAS oncogene family)
- RAC2 (Rac family small GTPase 2)
- RASSF8 (Ras association domain family member 8)
- RBM3 (RNA binding motif protein 3)
- RNF19A (ring finger protein 19A, RBR E3 ubiquitin protein ligase)
- SATB2 (SATB homeobox 2)
- SDF2 (stromal cell derived factor 2)
- SEMA4B (semaphorin 4B)
- SEMA7A (semaphorin 7A (JohnMiltonHagen blood group))
- SH3BP5 (SH3 domain binding protein 5)
- SLC25A36 (solute carrier family 25 member 36)
- SMAD3 (SMAD family member 3)
- SOX7 (SRY-box transcription factor 7)
- SPIN4 (spindlin family member 4)
- SSH1 (slingshot protein phosphatase 1)
- SSR4 (signal sequence receptor subunit 4)
- TEAD1 (TEA domain transcription factor 1)
- TERF1 (telomeric repeat binding factor 1)
- TMEM200A (transmembrane protein 200A)
- TMEM87B (transmembrane protein 87B)
- TNFRSF6B (TNF receptor superfamily member 6b)
- TNKS (tankyrase)
- TNKS2 (tankyrase 2)
- TNNC2 (troponin C2, fast skeletal type)
- TPM2 (tropomyosin 2)
- TPM4 (tropomyosin 4)
- TRDMT1 (tRNA aspartic acid methyltransferase 1)
- TSC22D2 (TSC22 domain family member 2)
- TSTD1 (thiosulfate sulfurtransferase like domain containing 1)
- UBE2D3 (ubiquitin conjugating enzyme E2 D3)
- UNC80 (unc-80 subunit of NALCN channel complex)
- WASF3 (WASP family member 3)
- WDR20 (WD repeat domain 20)
- WNT16 (Wnt family member 16)
- XTBD1 (XRN2 binding domain containing 1)
- YAF2 (YY1 associated factor 2)
- ZFP1 (ZFP1 zinc finger protein)
- ZNF180 (zinc finger protein 180)
- ZNF275 (zinc finger protein 275)
- ZNF384 (zinc finger protein 384)
- ZNF428 (zinc finger protein 428)
- ZNF444 (zinc finger protein 444)
- ZNF503 (zinc finger protein 503)
- ZNF532 (zinc finger protein 532)
- ZNF714 (zinc finger protein 714)

Down-regulated or lower (141):
- ABCA12 (ATP binding cassette subfamily A member 12)
- ABCA7 (ATP binding cassette subfamily A member 7)
- ABCC3 (ATP binding cassette subfamily C member 3)
- ABCD4 (ATP binding cassette subfamily D member 4)
- ACTBL2 (actin beta like 2)
- ADM (adrenomedullin)
- AHR (aryl hydrocarbon receptor)
- ALG14 (ALG14 UDP-N-acetylglucosaminyltransferase subunit)
- ALS2CL (ALS2 C-terminal like)
- ASAP3 (ArfGAP with SH3 domain, ankyrin repeat and PH domain 3)
- ATP6V1F (ATPase H+ transporting V1 subunit F)
- ATP9B (ATPase phospholipid transporting 9B)
- AUNIP (aurora kinase A and ninein interacting protein)
- AZGP1 (alpha-2-glycoprotein 1, zinc-binding)
- B2M (beta-2-microglobulin)
- B3GALNT2 (beta-1,3-N-acetylgalactosaminyltransferase 2)
- BRD10 (bromodomain containing 10)
- C4BPA (complement component 4 binding protein alpha)
- CASP10 (caspase 10)
- CC2D2A (coiled-coil and C2 domain containing 2A)
- CCDC102A (coiled-coil domain containing 102A)
- CDC42SE2 (CDC42 small effector 2)
- CFAP410 (cilia and flagella associated protein 410)
- CLTB (clathrin light chain B)
- DEPDC5 (DEP domain containing 5, GATOR1 subcomplex subunit)
- DES (desmin)
- DHRS2 (dehydrogenase/reductase 2)
- DNAH12 (dynein axonemal heavy chain 12)
- DUSP6 (dual specificity phosphatase 6)
- EEF2KMT (eukaryotic elongation factor 2 lysine methyltransferase)
- EIF4EBP1 (eukaryotic translation initiation factor 4E binding protein 1)
- ELFN1 (extracellular leucine rich repeat and fibronectin type III domain containing 1)
- ELOF1 (elongation factor 1)
- ERCC6L2 (ERCC excision repair 6 like 2)
- ERG28 (ergosterol biosynthesis 28 homolog)
- ERVMER34-1 (endogenous retrovirus group MER34 member 1, envelope)
- EVI5L (ecotropic viral integration site 5 like)
- FAAH2 (fatty acid amide hydrolase 2)
- FAM171A1 (family with sequence similarity 171 member A1)
- FAT4 (FAT atypical cadherin 4)
- FBXL2 (F-box and leucine rich repeat protein 2)
- FBXL4 (F-box and leucine rich repeat protein 4)
- FBXO9 (F-box protein 9)
- FGB (fibrinogen beta chain)
- FGFR4 (fibroblast growth factor receptor 4)
- FGG (fibrinogen gamma chain)
- FHIT (fragile histidine triad diadenosine triphosphatase)
- FN1 (fibronectin 1)
- FNIP1 (folliculin interacting protein 1)
- HAL (histidine ammonia-lyase)
- HBA1 (hemoglobin subunit alpha 1)
- HMGCR (3-hydroxy-3-methylglutaryl-CoA reductase)
- HOXB4 (homeobox B4)
- IFRD1 (interferon related developmental regulator 1)
- IGFBP6 (insulin like growth factor binding protein 6)
- IRF5 (interferon regulatory factor 5)
- JAG1 (jagged canonical Notch ligand 1)
- JAG2 (jagged canonical Notch ligand 2)
- JMJD4 (jumonji domain containing 4)
- KDELR2 (KDEL endoplasmic reticulum protein retention receptor 2)
- LENG9 (leukocyte receptor cluster member 9)
- LPIN1 (lipin 1)
- MAZ (MYC associated zinc finger protein)
- MBOAT1 (membrane bound glycerophospholipid O-acyltransferase 1)
- MIEF1 (mitochondrial elongation factor 1)
- MKRN1 (makorin ring finger protein 1)
- NCKAP5L (NCK associated protein 5 like)
- NDFIP1 (Nedd4 family interacting protein 1)
- NDFIP2 (Nedd4 family interacting protein 2)
- NEBL (nebulette)
- PBX3 (PBX homeobox 3)
- PDIK1L (PDLIM1 interacting kinase 1 like)
- PET100 (PET100 cytochrome c oxidase chaperone)
- PHC1 (polyhomeotic homolog 1)
- PIP (prolactin induced protein)
- PLPP6 (phospholipid phosphatase 6)
- PPP2R5C (protein phosphatase 2 regulatory subunit B'gamma)
- PRKX (protein kinase cAMP-dependent X-linked catalytic subunit)
- PRR3 (proline rich 3)
- PSEN1 (presenilin 1)
- RAD51B (RAD51 paralog B)
- RCAN3 (regulator of calcineurin 3)
- RNFT2 (ring finger protein, transmembrane 2)
- SBSN (suprabasin)
- SCARA3 (scavenger receptor class A member 3)
- SEMG1 (semenogelin 1)
- SERF2 (small EDRK-rich factor 2)
- SERINC5 (serine incorporator 5)
- SESN2 (sestrin 2)
- SGCB (sarcoglycan beta)
- SH2D5 (SH2 domain containing 5)
- SLC19A2 (solute carrier family 19 member 2)
- SLC25A28 (solute carrier family 25 member 28)
- SLC2A3 (solute carrier family 2 member 3)
- SLC35A3 (solute carrier family 35 member A3)
- SLC6A6 (solute carrier family 6 member 6)
- SNRPF (small nuclear ribonucleoprotein polypeptide F)
- SNX15 (sorting nexin 15)
- SOX4 (SRY-box transcription factor 4)
- SPOPL (speckle type BTB/POZ protein like)
- SPSB3 (splA/ryanodine receptor domain and SOCS box containing 3)
- SRD5A3 (steroid 5 alpha-reductase 3)
- SRF (serum response factor)
- SRGAP3 (SLIT-ROBO Rho GTPase activating protein 3)
- STARD4 (StAR related lipid transfer domain containing 4)
- STK17A (serine/threonine kinase 17a)
- SYN2 (synapsin II)
- SYNE3 (spectrin repeat containing nuclear envelope family member 3)
- SYTL2 (synaptotagmin like 2)
- TANK (TRAF family member associated NFKB activator)
- TMEM131L (transmembrane 131 like)
- TMEM177 (transmembrane protein 177)
- TMOD2 (tropomodulin 2)
- TNFSF9 (TNF superfamily member 9)
- TSPAN15 (tetraspanin 15)
- TSPAN5 (tetraspanin 5)
- TYSND1 (trypsin like peroxisomal matrix peptidase 1)
- USP27X (ubiquitin specific peptidase 27 X-linked)
- VAV1 (vav guanine nucleotide exchange factor 1)
- WDR53 (WD repeat domain 53)
- ZBTB3 (zinc finger and BTB domain containing 3)
- ZC3H6 (zinc finger CCCH-type containing 6)
- ZCCHC10 (zinc finger CCHC-type containing 10)
- ZDHHC18 (zDHHC palmitoyltransferase 18)
- ZFP64 (ZFP64 zinc finger protein)
- ZIC2 (Zic family zinc finger 2)
- ZNF263 (zinc finger protein 263)
- ZNF267 (zinc finger protein 267)
- ZNF320 (zinc finger protein 320)
- ZNF354A (zinc finger protein 354A)
- ZNF414 (zinc finger protein 414)
- ZNF440 (zinc finger protein 440)
- ZNF485 (zinc finger protein 485)
- ZNF511 (zinc finger protein 511)
- ZNF548 (zinc finger protein 548)
- ZNF581 (zinc finger protein 581)
- ZNF623 (zinc finger protein 623)
- ZNF672 (zinc finger protein 672)
- ZNF777 (zinc finger protein 777)
- ZRANB3 (zinc finger RANBP2-type containing 3)
- ZSCAN5A (zinc finger and SCAN domain containing 5A)

Gene list: XAV 939
